Fibrotic Aortic Valve Stenosis GSE71534 1
Mus musculus, Enrichr library RNAseq Automatic GEO Signatures Mouse

Study: GSE71534
Set type: genes differentially expressed between conditions of a GEO RNA-seq study

Up-regulated or higher (250):
5031439G07Rik, Abca1, Abcc3, Abcg1, Abr, AC149090.1, Acp5, Adam15, Adam8, Adamts8, Adap2, Adgrl4, AI607873, AIM1, Akt2-ps, Alg8, Ano3, Aoah, Arhgap19, Arhgap25, Arhgap30, Arl4c, Arpc4, Atf3, Atg9a,
Atp13a3, Atp6v0d2, Atp8b4, B4galnt1, Basp1, Bcl2a1b, Bst1, C1qb, C3ar1, Ccl17, Ccl2, Ccl22, Ccl7, Ccl9, Ccr5, Cd14, Cd300c2, Cd300lb, Cd52, Cd5l, Cd68, Cd86, Cdca2, Cdk18, Cdk6,
Cers6, Chd7, Clec7a, Col8a1, Colgalt1, Crhbp, Csf2rb, Ctnnd2, Ctsb, Ctsd, Ctsl, Ctss, Cxcl16, Cxcl2, Cxcr4, Cybb, Cytip, Cyth4, Dhcr24, Dpep2, Efhd2, Elovl7, Entpd1, Erdr1x, Erlin2,
Fbxw11, Fcer1g, Fcgr2b, Flnb, Fmn1, Ftl1, Fxyd7, Galnt6, Gltp, Gm8730, Gm9625, Gna13, Gpnmb, Gpr137b, Gpr65, Grn, Gsap, Gusb, Gvin-ps4, H2-Ab1, H2-Eb1, Havcr2, Hck, Hmgcr, Ifi30,
Ifit1, Ifnar1, Il18bp, Il1rn, Il2rg, Il7r, Inhba, Inpp5d, Itgax, Kit, Lair1, Ldlr, Lgals3, Lgals3bp, Lilrb4a, Lilrb4b, Lipa, Lpcat2, Lrrc59, Ly6a, Ly6c1, Ly9, Lyz2, Madd, Mal,
Mall, Man2b1, Mefv, Mgat5, Mki67, Mmp12, Mpeg1, Ms4a14, Ms4a6d, Ms4a7, Msmo1, Msr1, Psap, Mx1, Myo1f, Myo1g, Myo9b, Naip2, Nbeal2, Nceh1, Ncf2, Nckap1l, Nfam1, Nfasc, Nkain1,
Nlrp1b, Nlrp1c-ps, Nppc, Nrg1, Nrm, Nrp2, Nuak2, Oas1a, Oas1g, Oas2, Oasl2, Olr1, P2rx4, P2ry6, Parp14, Parvg, Pcdh1, Pdgfb, Pik3ap1, Pik3r3, Pik3r5, Pilrb2, Pirb, Pak1, Pla2g7,
Plau, Pld3, Plekhm1, Plin2, Plxna1, Plxnc1, Podxl, Ptafr, Ptgs2, Ptk2b, Ptpre, Ptprr, Pvr, Rbm47, Rel, Rgs1, Rgs8, Rassf4, Rnf213, Sdcbp2, Sele, Selp, Sema4b, Serinc2, Serpina3n,
Sgpl1, Spp1, Sh3bp2, Sh3pxd2b, Shtn1, Sirpa, Slamf7, Slc11a1, Slc12a8, Slc15a3, Slc2a6, Slc37a2, Slc38a12, Slc43a2, Slc6a6, Slc7a7, Lat2, Soat1, Sowahc, Sox13, Srebf2, Stil, Thbd, Tlnrd1, Tlr13,
Tlr2, Tlr8, Tmem132a, Tmem181b-ps, Tnfaip2, Tnfaip3, Tnfrsf1b, Tnfrsf22, Tnfrsf26, Lcp1, Trem2, Trpv4, Tuba1c, Tyrobp, Ucp2, Ugt1a7c, Unc93b1, Vav1, Vcam1, Vcp-rs, Wdfy4, Wfdc17, Wnt9b, Ywhag, Zmynd15

Down-regulated or lower (250):
Trhde, Filip1, Rftn2, Fmo5, Heph, Gm13301, Dsp, Myh6, Cd163, Ppargc1a, Penk, Rin2, Cped1, Tcap, Fhl1, Ogn, Klhl13, Pamr1, Gm18190, Bche, Lmod1, Gap43, Sema3a, 4930578G10Rik, Tmtc1,
Cdkn1c, Bmp4, RP24-77E13.10, Gas1, Mill2, Rspo3, Runx1t1, Tspan7, Spata31f1d, Cyp4b1, Hspb6, Rbm24, Ppp1r1b, Irag1, Spata31f1a, Maob, Igfbp3, Akap19, Perp, Tgfbr3, Clec14a, Cap2, Sphkap, Gstm1, Ndn,
Lama2, Aldh6a1, Epha4, Thrb, Nrep, Tet1, Hmcn1, Lgr5, Casq2, Sult1a1, Zscan26, Nfia, Nr1d1, Itga8, Mdk, Hmgcs2, Atp1b1, Unc5c, Thbs3, Ptprd, Plac9, Timd4, Zfp449, Clec4g, Tshz2,
Tenm3, Aoc3, Gm2163, Ptgfr, Gm5859, Tmod1, Fam124a, CT868723.1, Cmya5, F13a1, Mfap4, Kcnj5, Colec12, Chpt1, Col6a6, Gprasp1, Pcsk6, Galnt15, Corin, Fgf14, Pygb, Fam13a, Fibin, Fhl2, Acat1,
Ccl21f, Igfbp5, Sh3rf2, Gpx3, Selenbp1, Pdgfra, Gprasp2, Cytl1, Ttn, Myl7, Lsamp, Htra3, Tnxb, Cacna1g, Nr3c2, Gm13302, Myoc, Gm10118, Setbp1, Cys1, Chrm3, Pde3a, Slc25a34, Ecm2, Chad,
Sgce, Dpyd, Tgtp1, Actc1, Synpo2, Pcp4l1, Enpp2, Tfdp2, Art4, Cdc42ep3, Tppp3, Fmo1, Nipsnap2, Sparcl1, Sema6a, Nox4, Sun2, Plcb4, Pdcd5, Sirt2, Gm9797, Dmd, Sncaip, Aspn, Abi3bp,
Myrip, Spata31f1b, Cfh, Fmo2, Idh2, Osr1, C1qtnf7, Fzd2, Ccdc80, Pcdh18, Msc, Nexn, Lyve1, Prkd1, Map1b, Septin4, Smoc2, Foxp2, Rimklb, Sned1, Mylk, Stk32b, Gm10600, Cbr1, Podn,
Cd300lg, Tpm1, Myom1, Sema5a, Angpt4, Cbs, Tjp1, Txlnb, Dpt, Angptl7, Fam181b, C7, Hlf, Arl4a, Col4a6, Lrrc17, Atp1a2, Calcr, Casp12, Peg3, C5ar2, Cubn, Tppp, Tnnt2, Gm3883,
Sfrp1, Itih4, Cd59a, Hecw1, Ndrg2, Fat4, Smtn, Unc13b, Phf24, Elovl4, Cavin2, Ppl, Phyh, St8sia2, Ablim1, Gm4631, Apoe, Dut, Efemp1, Fam13c, Sbsn, Mterf4, Cbr2, Myl9, Hspb7,
Ces1d, Vldlr, Bmp3, Papss2, Kcnd3, Gata6, Ppp1r3c, Igsf10, Hmgn5, Ccl19-ps4, Thra, Amy1, Cntfr, Hnrnph3, Ackr5, Sp4, Ca3, Ryr2, Qser1, Ccbe1, Gucy1a1, Aldh2, Pdk2, Aff2, Rbp4
